# CPC006 HA1E 24H-thioridazine hydrochloride-10.0

Organism: Homo sapiens
Source: Enrichr library LINCS L1000 Chem Pert
Set type: genes differentially expressed after treatment with a drug or compound
Resource: https://clue.io/

Up-regulated or higher (79):
- KDM4A (lysine demethylase 4A)
- ACOX1 (acyl-CoA oxidase 1)
- CHRND (cholinergic receptor nicotinic delta subunit)
- GMNN (geminin DNA replication inhibitor)
- DSG2 (desmoglein 2)
- CHRDL1 (chordin like 1)
- CCDC144A (coiled-coil domain containing 144A)
- ATP6V0E1 (ATPase H+ transporting V0 subunit e1)
- KCNK15 (potassium two pore domain channel subfamily K member 15)
- CDK2 (cyclin dependent kinase 2)
- CACYBP (calcyclin binding protein)
- ERG28 (ergosterol biosynthesis 28 homolog)
- DPT (dermatopontin)
- CBFA2T2 (CBFA2/RUNX1 partner transcriptional co-repressor 2)
- CTSE (cathepsin E)
- DLGAP1 (DLG associated protein 1)
- LITAF (lipopolysaccharide induced TNF factor)
- TRIM13 (tripartite motif containing 13)
- GNAI2 (G protein subunit alpha i2)
- ATP6V0A1 (ATPase H+ transporting V0 subunit a1)
- ARHGAP33 (Rho GTPase activating protein 33)
- CLEC7A (C-type lectin domain containing 7A)
- GPR12 (G protein-coupled receptor 12)
- PIP4K2A (phosphatidylinositol-5-phosphate 4-kinase type 2 alpha)
- GSAP (gamma-secretase activating protein)
- TAX1BP1 (Tax1 binding protein 1)
- ELP4 (elongator acetyltransferase complex subunit 4)
- CDH3 (cadherin 3)
- EDEM2 (ER degradation enhancing alpha-mannosidase like protein 2)
- CLPX (caseinolytic mitochondrial matrix peptidase chaperone subunit X)
- ABI2 (abl interactor 2)
- EP400 (E1A binding protein p400)
- ZC3H13 (zinc finger CCCH-type containing 13)
- APOE (apolipoprotein E)
- NR4A3 (nuclear receptor subfamily 4 group A member 3)
- PIP (prolactin induced protein)
- NAXD (NAD(P)HX dehydratase)
- DLGAP4 (DLG associated protein 4)
- ATP6V0C (ATPase H+ transporting V0 subunit c)
- DIMT1 (DIM1 rRNA methyltransferase and ribosome maturation factor)
- CNOT1 (CCR4-NOT transcription complex subunit 1)
- CLASP2 (cytoplasmic linker associated protein 2)
- ARHGAP28 (Rho GTPase activating protein 28)
- ABR (ABR activator of RhoGEF and GTPase)
- FRS2 (fibroblast growth factor receptor substrate 2)
- CRISP3 (cysteine rich secretory protein 3)
- TGM2 (transglutaminase 2)
- ETS1 (ETS proto-oncogene 1, transcription factor)
- GJD2 (gap junction protein delta 2)
- ZNHIT3 (zinc finger HIT-type containing 3)
- SMC1A (structural maintenance of chromosomes 1A)
- GNB5 (G protein subunit beta 5)
- MAPRE3 (microtubule associated protein RP/EB family member 3)
- IMPG1 (interphotoreceptor matrix proteoglycan 1)
- BATF (basic leucine zipper ATF-like transcription factor)
- HLTF (helicase like transcription factor)
- UCP3 (uncoupling protein 3)
- NOTCH1 (notch receptor 1)
- FUS (FUS DNA/RNA binding protein)
- PMAIP1 (phorbol-12-myristate-13-acetate-induced protein 1)
- OCEL1 (occludin/ELL domain containing 1)
- CA12 (carbonic anhydrase 12)
- FZD9 (frizzled class receptor 9)
- DNAJC9 (DnaJ heat shock protein family (Hsp40) member C9)
- IGHM (immunoglobulin heavy constant mu)
- CIZ1 (CDKN1A interacting zinc finger protein 1)
- IL22RA1 (interleukin 22 receptor subunit alpha 1)
- CRK (CRK proto-oncogene, adaptor protein)
- CLTA (clathrin light chain A)
- HSPA1L (heat shock protein family A (Hsp70) member 1 like)
- FN1 (fibronectin 1)
- RPL39L (ribosomal protein L39 like)
- DUSP3 (dual specificity phosphatase 3)
- HBB (hemoglobin subunit beta)
- PSORS1C2 (psoriasis susceptibility 1 candidate 2)
- AOX1 (aldehyde oxidase 1)
- ATP6V1C1 (ATPase H+ transporting V1 subunit C1)
- EIF5A (eukaryotic translation initiation factor 5A)
- CYP2E1 (cytochrome P450 family 2 subfamily E member 1)

Down-regulated or lower (26):
- URI1 (URI1 prefoldin like chaperone)
- ME2 (malic enzyme 2)
- CD69 (CD69 molecule)
- CALM1 (calmodulin 1)
- GNL3LP1 (G protein nucleolar 3 like pseudogene 1)
- LHCGR (luteinizing hormone/choriogonadotropin receptor)
- CAPN1 (calpain 1)
- ADCY2 (adenylate cyclase 2)
- BRD7 (bromodomain containing 7)
- ANGPT2 (angiopoietin 2)
- KRT12 (keratin 12)
- CDKN2A (cyclin dependent kinase inhibitor 2A)
- CHD7 (chromodomain helicase DNA binding protein 7)
- XBP1 (X-box binding protein 1)
- ARID5B (AT-rich interaction domain 5B)
- CHI3L1 (chitinase 3 like 1)
- ANXA11 (annexin A11)
- LRRC15 (leucine rich repeat containing 15)
- AKT1 (AKT serine/threonine kinase 1)
- REX1BD (required for excision 1-B domain containing)
- ADGRL4 (adhesion G protein-coupled receptor L4)
- ATP4B (ATPase H+/K+ transporting subunit beta)
- DRAM1 (DNA damage regulated autophagy modulator 1)
- DLGAP1 (DLG associated protein 1)
- EIF2S2 (eukaryotic translation initiation factor 2 subunit beta)
- GOLPH3 (golgi phosphoprotein 3)
